Organism: Homo sapiens
Source: Enrichr library LINCS L1000 Chem Pert
Set type: genes differentially expressed after treatment with a drug or compound
Resource: https://clue.io/

Up-regulated or higher (54):
ACOX1, AOX1, ARHGAP19, ARHGAP22, ATXN2L, BCL6, CCDC86, CLCNKB, CTNNAL1, CTTN, DMWD, DNASE1L2, DTNA, FZR1, HAVCR1, IL12A, ITCH, ITGA4, IVD, KAT8, KCND3, KCNQ2, KDM4A, KIAA0509, KIR3DL1,
KLF9, KRT5, LAMC3, LDLRAP1, LIMCH1, LOC100508797, LPCAT4, NPEPL1, NRG1, NRXN2, OGT, OR10J1, PATJ, PCLAF, PEX1, PLSCR2, PRKX, PRR14, REEP4, RPA1, RREB1, SLC29A1, TCF20, TJAP1, TM4SF1,
UCP3, WNT7A, WSB2, XK

Down-regulated or lower (39):
CNTLN, ZPBP, EVA1B, CPNE6, ADRB3, AMZ2, CASP2, ABCA2, DYNC2LI1, HEMK1, CIB2, RARB, TSEN2, CD33, ARRB2, UTP14A, CEACAM5, AP3S2, CEACAM6, PSMG1, STX4, PNLIPRP2, CLDN18, ATXN7L1, API5,
ALDOA, WDR26, FOXG1, ADCY2, FOXO3, IFNA2, CLEC1B, ASAH1, HCG4, AP3D1, ALDH9A1, DNAH3, FASTKD2, NTRK2

Gene list: CPC015 ASC 24H-quipazine dimaleate salt-10.0
